LJP006 HCC515 24H-PD-0325901-3.33
Homo sapiens, Enrichr library LINCS L1000 Chem Pert

Set type: genes differentially expressed after treatment with a drug or compound
Resource: https://clue.io/

Up-regulated or higher (152):
AAMDC, ABAT, ACKR3, AGT, AKR1C1, AKR1C2, AKR1C3, ALDH1A1, ANXA4, ARMCX1, ARMCX3, ARMCX6, B4GALT1, BNIP3L, C3, C5, CAPN1, CAT, CDKN1C, CEBPD, CFB, COBLL1, COL4A5, CP, CRYAB,
CYB5A, CYP4B1, DAB2, DHCR24, DNAJB2, DNAJB9, DNAJC15, DSP, EGFL6, EIF2AK3, EMP2, EPHX1, FAM114A1, FARP1, FBLN1, FBN2, FGA, FGB, FGG, FGL1, FOSL2, FXYD3, GABARAPL1, GATA2, GJA1,
GLUL, GPX2, GRB14, GSN, GSTA1, GSTM3, H1-2, H2AC6, H2BC5, HERPUD1, HMGCR, HMGCS1, HMOX1, HSP90B1, HSPB1, IDH1, IDI1, IFIT1, IL1B, IRF9, KRT5, LAMP2, LCN2, LXN, MAF,
MAGED2, ME1, MME, MSMO1, MTSS1, MUC1, MVP, MYL9, MYLIP, NDRG1, NEAT1, NEU1, NFIL3, NOTCH1, NUPR1, OPTN, P4HA1, P4HA2, PAPSS2, PBLD, PBXIP1, PDGFD, PDZK1IP1, PERP, PGGHG,
PHACTR2, PIK3R3, PLEK, PLIN2, PROM1, PRSS23, PXDN, QPRT, RARRES1, RPS4Y1, S100A10, S100A8, S100A9, SAT1, SC5D, SCARB1, SCD, SCNN1A, SEC31A, SEL1L3, SELENBP1, SERPINA1, SERPINF1, SFN, SH3BGR,
SH3YL1, SLC15A2, SLC2A10, SLPI, SMPDL3A, SPINK1, SPON2, SQLE, STAB1, STOM, TACSTD2, TM7SF2, TNNC1, TOX3, TPM2, TPP1, TRIM29, TTC39A, UBXN4, UCP2, UGDH, USP6NL, VTCN1, WIPI1, XBP1,
YPEL5, ZNF91

Down-regulated or lower (171):
DLGAP5, YKT6, ETV4, KIF18B, RFC5, ASPM, AURKB, SPC25, CCNA2, ASF1B, KIF15, FANCI, GMNN, CDCA4, NPAS2, CEP55, PRPF4, KIF11, GINS2, EPHA2, RACGAP1, DNAJC9, RAD51AP1, ECT2, RAD51,
PHLDA1, BARD1, RRM2, ANXA1, AUNIP, POSTN, TPX2, POLE2, PRKDC, CDC7, DHFR, MCM10, MCM4, WEE1, SLC25A15, CTNNAL1, UBE2S, TMPO, POLD1, ATAD2, RTN1, MMP12, APOBEC3B, CCND1, RGS5,
MYBL1, TACC3, MYBL2, CDK1, MSH2, NEIL3, KIF20A, SPRY2, DUSP7, AURKA, TMEM158, CDC25A, NDC80, NCAPG2, DTL, CENPF, CDC20, SMC2, SUV39H1, FEN1, PLK1, C1QBP, KIF14, HOPX, HMGB2,
EIF4EBP1, DUSP5, CTPS1, MELK, CENPA, ZWINT, RFC2, SOX9, RFC3, KIF4A, BUB1, PCNA, FANCG, DNMT1, MSH6, UBR7, FOXM1, BIRC5, HMGB1, TNC, SATB2, ABHD6, TIAM1, HMGA1, BUB1B,
MCM6, ETV5, MYC, HELLS, IER3, EXO1, PRIM1, CHI3L1, CENPN, EGR2, PDE4B, LMNB1, TOP2A, CDCA8, ORC6, H4C3, ETV1, NUDT11, LIG1, TRIP13, MTHFD1, PHLDA2, MCM3, RANBP1, RFC4,
NOLC1, VRK1, NIBAN1, EZH2, CHST2, DUT, SPRED2, TYMS, GAL, OLFM1, TIMELESS, USP1, CENPE, NCAPH, MKI67, PBK, RRM1, SPRY4, GINS1, RAP1GAP, CDT1, HBEGF, NELL2, MACF1, GTSE1,
MTHFD2, MCM7, FOSL1, CDC6, SLCO4A1, CCNF, MCM2, BRCA1, MAD2L1, ORC1, DUSP4, NETO2, DUSP6, DSCC1, CENPU, HJURP, ITM2A, NCAPG, TK1, ESPL1, PSRC1
